Organism: Mus musculus
Source: Enrichr library HDSigDB Mouse 2021
Set type: gene signatures collected for Huntington's disease research
Resource: https://www.hdinhd.org/

Genes (97):
Abca6, Abl1, Acacb, Acss3, Adam19, Adamtsl1, Agap1, Alpk1, Antxr1, Arap2, Atp7b, Bach1, Bicc1, Bmp2k, Brf1, Carmil1, Cdk5rap2, Chd7, Clgn, Cobll1, Col6a3, Cpd, Cpne3, Ctnna3, Dip2a,
Dock1, Drc8, Dync1li2, Edem1, Entpd5, Epb41l2, Fancm, Fmnl2, Hdx, Heatr5a, Hspg2, Il17rd, Itih5, Kcna6, Kif13a, Kif21b, Kif5a, Kif5b, Klf3, Lama5, Ly75, Man2b2, Map4k4, Mapt, Mast4,
Megf10, Minar1, Myo6, Nbas, Nek9, Nfasc, Nfix, Nhlrc3, Niban1, Nid1, Notch1, P3h2, Pdcd6ip, Pdgfra, Pdp2, Phkb, Plxnb1, Pogk, Ppfia1, Prkd3, Ptprd, Rasa3, Rassf8, Rbm20, Rnf141,
Rrbp1, Sbf1, Sc5d, Sepsecs, Septin8, Slc29a3, Sned1, Snx30, Srcin1, St18, Stk10, Syne3, Synm, Tbcd, Tcaf2, Tex52, Tirap, Tln1, Unc13c, Vangl2, Zbtb39, Zeb2

Set: Striatum RNA M48 Module (Darkslateblue) PMID26900923
Study: PMID:26900923
